Set: MGS43 Human skel muscle exercised ctl v insulin sensitivity PMID 15687108
Species: Homo sapiens
Database: Enrichr library SysMyo Muscle Gene Sets
Study: PMID:15687108
Set type: genes differentially expressed in disease samples or models against controls
Resource: http://sys-myo.rhcloud.com/

Down-regulated or lower (28):
- CDK12 (cyclin dependent kinase 12)
- EEF1A1 (eukaryotic translation elongation factor 1 alpha 1)
- KPNA4 (karyopherin subunit alpha 4)
- CTSV (cathepsin V)
- RPL10A (ribosomal protein L10a)
- RRAD (RRAD, Ras related glycolysis inhibitor and calcium channel regulator)
- CD5L (CD5 molecule like)
- CRMP1 (collapsin response mediator protein 1)
- COL12A1 (collagen type XII alpha 1 chain)
- ABCG5 (ATP binding cassette subfamily G member 5)
- JPT1 (Jupiter microtubule associated homolog 1)
- ARHGAP10 (Rho GTPase activating protein 10)
- RPL24 (ribosomal protein L24)
- IGFN1 (immunoglobulin like and fibronectin type III domain containing 1)
- DYNC1LI1 (dynein cytoplasmic 1 light intermediate chain 1)
- STK17B (serine/threonine kinase 17b)
- ATP5MJ (ATP synthase membrane subunit j)
- KPTN (kaptin, actin binding protein)
- LRP4 (LDL receptor related protein 4)
- RPL9 (ribosomal protein L9)
- RPL6 (ribosomal protein L6)
- COX4I1 (cytochrome c oxidase subunit 4I1)
- RANBP3 (RAN binding protein 3)
- MFAP5 (microfibril associated protein 5)
- RPS29 (ribosomal protein S29)
- ATP5ME (ATP synthase membrane subunit e)
- NKTR (natural killer cell triggering receptor)
- CLDN2 (claudin 2)
